Perturbed factor: SSB (DataSet_02_107)
Species: Homo sapiens
Database: KnockTF
Method: differential expression after knockdown or knockout of a transcription factor or cofactor; direction is not given

Most changed genes, in the source's order (500):
ADH1A, DPYS, IGFBP3, ADH1B, NGFR, LSP1, B3GNT7, CA9, IYD, GSTA2, MAFB, PGLYRP2, GSTM5, CORO2B, RNASE2, MMP2, CTSE, IGFBP1, S1PR1, WLS, PRF1, LOX, DNAI3, BIRC7, BHMT,
CHI3L1, SLC25A34, RHEBL1, HOXD1, TCIM, ANGPTL1, SERPINE2, RBP2, ZG16B, ARHGAP40, CRB2, LYZ, TLR4, NHERF4, GGT5, DEPP1, LRRN4, SPRY4, CYP2S1, KCNJ10, PPP1R1A, DUSP6, CRABP2, AREG, TSPAN5,
PLB1, HTR1D, IER3, TUBB1, WNT5B, VCAN, CAMKV, ITGA5, THBS2, GSTO2, SV2B, PLXNA2, SNAI2, MAF, PLSCR5, KMO, LCN15, TNS4, TMEM59L, CCL20, CNDP1, CCDC198, ACSM2A, HK2, COXFA4L2,
VGF, ADAMTS16, SHROOM4, DUOX2, KNDC1, FST, CCND2, MPZ, LCK, CYP39A1, CPLX2, GPR137B, SERPINE1, KCNH2, C1orf21, DUSP5, PLA2G4D, CEACAM1, SIDT1, DAAM2, TMC7, PLEK2, SYT13, ACOT12, HMGCS2,
CORIN, ASB2, COL6A3, ARAP3, TSHZ2, NT5E, GC, ALOX15, NTNG1, CRLF1, BGN, SNCG, IFITM1, MATN3, RGS10, GDA, GFAP, CALB2, SYCP2, HK1, AFM, GALNT7, TFF1, DUSP4, HBG2,
OLAH, PTAFR, GBA3, IGFBP6, EPHB6, PCDH1, CST5, FXYD5, PAEP, PLP1, SPP1, LCTL, ALOX5, KCNF1, CDCP1, SBK2, CFHR1, LOC400548, JAKMIP2, TIAM1, SNORD22, ACSM2B, ENHO, SLCO2A1, B3GNT3,
SHISA4, FAM194C, ACADL, PLAAT4, TESC, CEACAM22P, TMSB4X, ZFHX4, ADORA1, CD163, ALDH8A1, SCN1B, SMPDL3B, NOXO1, FBXO32, COL6A2, SLC4A3, PDGFRB, RBP1, CAND2, RGR, HIC1, SLC5A2, TXNIP, PLSCR4,
SLC12A3, SLC26A9, MDGA1, IFITM2, PART1, IL11, RAB3C, PLIN1, LRP2, L1CAM, LOXL3, TIE1, FRMD4A, SLC2A1, HEY1, CSGALNACT1, CD109, PPFIA4, RBFOX1, RSPH10B2, NES, CORO1A, TMEM145, TIMP1, MFNG,
IGLON5, NR1I3, DUOX1, SPARCL1, RBM11, DNM3, GNMT, ASB4, PCLO, LEFTY1, HS3ST5, SLC26A3, CD33, ITGA10, GPSM3, NR0B2, RAB3B, ETV4, RASGRF1, DOCK11, CYP24A1, CDO1, TTYH1, SLC6A13, ATP1A3,
SLC16A6, PAPPA2, MUC5B, MEG3, PCSK5, PLAAT2, MYO1G, PRKN, RLBP1, TDH, PLA2G1B, COL17A1, OSBPL6, FGL2, CCDC74A, ELK3, FETUB, GPR3, S100A11, VNN3P, AP3B2, CLEC10A, KCNK7, AGBL4, BAIAP2L2,
HAL, PITPNC1, MBOAT4, SLC16A5, MYRF-AS1, MT1G, LFNG, EEF1A2, COX6B2, PTPRO, CSMD3, PIM1, EFHD1, ADAM19, ITPR3, APOM, TRPM3, TFEC, PRPH2, DRD2, JCAD, PKHD1, SPATA12, HPX, CTHRC1,
TGM5, AQP6, ALKAL2, PRKAR2B, SLC26A5, MYOM2, CHST6, ITIH1, HTRA3, SOX8, ADAMTS14, FRMD5, WDR86, AMDHD1, CCN2, TMEM71, ERRFI1, SCTR, GSTP1, ATRNL1, FFAR2, LIN28A, SLC6A3, VCAM1, NELL1,
POU3F1, HOXA10, OTOAP1, ECM2, RHBDL2, CCDC78, HRG, DLX1, WDR54, SORCS2, MAB21L4, ITIH5, TNFAIP2, BHLHE40, ADAM11, TAL1, FAM167B, NOS3, EDN1, ADCY4, RHBDL3, FUT1, SLC22A7, BIK, PPP2R2C,
NEURL3, TNS1, NAV3, CCR7, CCDC136, GOLGA6A, ISM2, ARHGAP45, SPOCK2, NPHS1, RASSF2, ELFN1, FSD1, ITGAX, ASPDH, ARRDC4, ATG9B, SELENOM, GMDS, SLC4A11, COL5A3, LAMA4, GPD2, MICAL2, EML5,
FUT7, FSD2, STUM, LOC100128164, MFSD2B, TMEM150B, COX4I2, SLC23A1, HAO2, KRT23, WNT10B, RBM20, TMCC1, TEAD2, NTSR1, SSTR1, ETV5, CACNA2D4, PFKP, FOLH1, TPPP3, KCTD19, TMEM125, SATB1, DPF3,
SCNN1A, MOV10L1, CD3D, S1PR4, PEAR1, SPIB, SLC22A25, C7, MEIS3, INHBB, CREB3L3, AKR1D1, ACY3, KLKB1, POU2F2, DNAH5, ZIC2, P2RX1, MDFI, PRICKLE1, TPBG, PWWP3B, B3GNT4, ZNF595, TMC8,
FCHO1, IGFALS, APOA2, ARHGAP23, TMED6, ESAM, GRAMD1A, NR4A1, TEKT2, ARL8A, USHBP1, GABBR1, FGFR1, PAOX, CES4A, EPOP, PLEKHB1, KRT20, ITGA2, P2RX5, ROBO3, RFPL3S, GIPR, ARHGAP6, PTGS1,
TEX14, GABBR2, RTL9, IER5L, EPHA2, IGFBP2, CRIPTO, SMPX, TUBA1A, DBNDD2, CYP2C18, UGT2B15, SLC13A2, KCNC1, PLA2G2A, BEAN1, HTR3B, EFNB3, EPS8L1, FOS, TTC39B, SYT11, HBE1, ADH4, FCER1G,
NOX3, EXPH5, IRF6, GLIPR2, SLC38A8, SCARA5, ANO5, CSRNP3, FAM131C, CCNI2, NINJ2, ANXA1, CLEC18C, RND2, AKR1B15, ICAM1, ENTPD8, LEMD1, PNLIPRP2, AXL, DLX3, GGT1, LRRC8C-DT, LRRC17, DUOXA2,
TREM2, CHI3L2, CETP, HTRA1, CFAP96, FHL2, EPB41L2, HOXC8, EPB41L3, FGF1, NOSTRIN, CTNND2, C1QTNF1, FAM110C, CAPN8, LPAR6, NFE2, LGALS3, SPRY1, GUCY2C, SPN, CXCR4, AIF1, NPDC1, CAPN11
